# BRD-M39787390

Organism: Homo sapiens
Source: Harmonizome dataset LINCS L1000 CMAP Chemical Perturbation Consensus Signatures
Set type: small molecule perturbation
Association: gene-small molecule associations by differential expression of gene following small molecule perturbation
Measurement: gene expression by L1000 assay

Increased expression (2):
- TGFBR2 (transforming growth factor beta receptor 2)
- MT1X (metallothionein 1X)

Decreased expression (6):
- RPS6 (ribosomal protein S6)
- RPL3 (ribosomal protein L3)
- ENOSF1 (enolase superfamily member 1)
- SLC7A7 (solute carrier family 7 member 7)
- OR7A10 (olfactory receptor family 7 subfamily A member 10)
- RPL18 (ribosomal protein L18)
